BE-45-XA42_10uM
Homo sapiens, Harmonizome dataset NIBR DRUG-seq U2OS MoA Box Gene Expression Profiles

Dose=10uM, 4-[[2-[[4-[[[(Adamantane-1-yl)acetyl]amino]acetyl]piperazine-1-yl]methyl]phenoxy]methyl]benzoic acid methyl ester, Niemann-Pick C1 inhibitor targeting NPC1 (Novartis, 71254944)

Link: https://pubchem.ncbi.nlm.nih.gov/compound/71254944
Set type: drug perturbation
Association: gene-drug perturbation associations by differential expression of gene following drug perturbation
Measurement: gene expression by RNA-seq

Increased expression (43):
- DDIT4 (DNA damage inducible transcript 4)
- SCD (stearoyl-CoA desaturase)
- FDPS (farnesyl diphosphate synthase)
- FASN (fatty acid synthase)
- FDFT1 (farnesyl-diphosphate farnesyltransferase 1)
- PGK1 (phosphoglycerate kinase 1)
- SH3D19 (SH3 domain containing 19)
- LMBR1 (limb development membrane protein 1)
- TMSB10 (thymosin beta 10)
- TMEM97 (transmembrane protein 97)
- MT2A (metallothionein 2A)
- HMGCS1 (3-hydroxy-3-methylglutaryl-CoA synthase 1)
- ACSS2 (acyl-CoA synthetase short chain family member 2)
- FADS2 (fatty acid desaturase 2)
- CA9 (carbonic anhydrase 9)
- ERG28 (ergosterol biosynthesis 28 homolog)
- ALDOC (aldolase, fructose-bisphosphate C)
- QPRT (quinolinate phosphoribosyltransferase)
- PGP (phosphoglycolate phosphatase)
- RPLP2 (ribosomal protein lateral stalk subunit P2)
- MVD (mevalonate diphosphate decarboxylase)
- SOAT2 (sterol O-acyltransferase 2)
- LOC112694756 (uncharaterized LOC112694756)
- TRIB3 (tribbles pseudokinase 3)
- AP1M2 (adaptor related protein complex 1 subunit mu 2)
- DHCR7 (7-dehydrocholesterol reductase)
- RPL37 (ribosomal protein L37)
- FAM162A (family with sequence similarity 162 member A)
- PHGDH (phosphoglycerate dehydrogenase)
- INSIG1 (insulin induced gene 1)
- ARLN (allregulin)
- TPI1 (triosephosphate isomerase 1)
- LPIN1 (lipin 1)
- IGFL3 (IGF like family member 3)
- RACK1 (receptor for activated C kinase 1)
- GAPDH (glyceraldehyde-3-phosphate dehydrogenase)
- CSTB (cystatin B)
- AMIGO2 (adhesion molecule with Ig like domain 2)
- HMOX1 (heme oxygenase 1)
- NSDHL (NAD(P) dependent 3-beta-hydroxysteroid dehydrogenase NSDHL)
- TIMP1 (TIMP metallopeptidase inhibitor 1)
- CETN2 (centrin 2)
- IER5L (immediate early response 5 like)

Decreased expression (8):
- CPA4 (carboxypeptidase A4)
- JPT1 (Jupiter microtubule associated homolog 1)
- MCM3 (minichromosome maintenance complex component 3)
- MYL6 (myosin light chain 6)
- CTSB (cathepsin B)
- BIRC5 (baculoviral IAP repeat containing 5)
- TAGLN (transgelin)
- ATP5MC1 (ATP synthase membrane subunit c locus 1)
